Organism: Homo sapiens
Source: Enrichr library LINCS L1000 Chem Pert Consensus Sigs
Set type: genes differentially expressed after treatment with a drug or compound
Resource: https://maayanlab.cloud/sigcom-lincs/#/Download

Up-regulated or higher (247):
SLC24A3, ATP2A2, PTN, SFRP1, LEPR, AKAP12, COL5A2, BPGM, P4HB, SACS, MRC2, PRKD1, GNA15, KLK13, MCUB, GABBR1, PACSIN3, ADIRF, ZNF185, GABRP, COL21A1, GABRE, ADAM9, TMCC1, KRT13,
IRS2, PPIB, VCAN, PSMC3IP, EGFL6, GREB1, GPD1L, RNF144A, PTPRA, PCDH8, OLFM4, KRT19, IGFBP2, TMEM158, PLCB1, CTBP2, DCHS1, SUSD4, FRY, PHLDA1, ADAM19, PLP2, TMEM109, CYP4B1, PYCR1,
GALNT7, SRPX, CLCN4, TUBGCP3, TBL1X, BLVRB, RAP2A, CANT1, GTPBP8, DNAJC7, OGN, CEACAM7, RCN1, OSR2, DHRS2, GALNT1, TFF1, PRKCA, EEF1A2, ZNF586, PDZRN4, ARNT2, RBM38, USP3, JMJD6,
TMEM268, TMX4, CPOX, WASHC4, CDK5R1, HOMER1, AMIGO2, CSTA, CEACAM5, NPTX2, SOBP, FBXO11, VWF, SPCS3, MUC5B, HBD, ARHGAP6, CA12, TCAF1, NUDT11, PDGFRL, ADAMTS5, MTCL1, CRNN, CKAP4,
WT1, PVALB, ROBO1, ICAM2, TRAPPC3, PLBD1, GDF11, MT1X, FGB, XK, PKD2, MSMB, COLEC12, PRUNE2, SFRP4, MSLN, ARHGEF2, NEFH, CXCL5, LDB3, EPHB2, ADAMTS3, MEIS2, FBN2, PDE4D,
CDC25B, ZEB1, ASS1, PIN1, IFI6, PDLIM5, CCNE2, TFF3, SLC4A1, SLC6A8, PLAUR, TCN1, KANK2, PHLDA2, TRIB2, TBX3, ABL1, ROR2, TPM2, SOX11, CRYBG1, PAGE4, COL14A1, MEST, SALL1,
R3HDM4, MXI1, CKM, TIMM22, HGSNAT, WASF1, BACE2, BACH2, JAG1, MYBPC1, CDK14, ASNS, ENTPD4, RASSF2, CST3, NQO1, MID1, SPON2, CYP1B1, GAS1, ABCC4, PEG10, GNPTAB, SLC2A1, TMPRSS3,
HK2, PDIA4, ERLIN1, ATP1A2, SLC5A6, TCEA2, MIS18BP1, IL1RN, FKBP11, ID1, PPM1B, S100P, CYBA, PPP1R3C, ORC1, RRBP1, ANXA11, C5, E2F2, LGALS3BP, PTP4A2, TLE4, AHSP, PSCA, KRT18,
BMP7, PFKM, ALDH1A2, CDC20, FXYD3, PDIA3, GCNT3, TIMM9, ANXA6, F12, PDE10A, SNCAIP, EDNRA, MMP2, LGALS3, ARG2, PCP4, HOXB6, INPP1, HMG20B, ITGAE, EIF5A, PNMA8A, CHST2, MFAP2,
DES, COL1A2, KCND3, NETO2, COL16A1, CDC7, IGFBP4, NBL1, LUZP1, LY6D, MCM6, MMP7, AVEN, ALAS2, OSBPL8, TENM1, PAK1IP1, MDK, WDTC1, LGR5, SSBP2, CYP2E1

Down-regulated or lower (243):
SFTPC, GASK1B, FGL2, DNAJB6, CCN1, CCNA2, LRIF1, CHMP5, GPNMB, PERP, NBPF10, KLHDC2, MFGE8, CA6, BTG3, GSTA1, IFIH1, ATF3, BGN, CLEC2B, IKZF1, LMO2, DAPK1, SGPP1, ICAM1,
PLAU, ZSCAN18, GADD45B, GCG, NPY1R, MLXIPL, UGT2B17, LCE2B, SCAMP1, CLIC5, GPM6B, HSD17B7, F2R, BBOX1, TSPAN12, EPS8L2, FZD6, COMMD10, BCAT1, CGA, IP6K2, RGCC, KRT1, ZMAT3, ADAMDEC1,
SREBF1, CHGA, KLF4, CSNK1A1, ST6GALNAC2, MARCKS, DAB2, DPP8, RALGDS, ABCA8, PKP2, MSMO1, SKAP2, MGLL, CD34, C6, GBA3, WIF1, DMTF1, CXADR, TENT5A, STX7, SRSF1, HMGCR, ESRP1,
ELOVL5, CA2, ACAT1, KLF6, LMO3, SF3B1, ACAA2, CRK, KLK5, KIT, HOXA5, NUSAP1, UGT2B28, APOD, CRIP2, RPA3, KLF9, BRD8, FGFR3, TRAM1, SERPINA5, MAP7, RHOH, GTF2B, ATP6V1C1,
SDC2, DCPH1, DHCR7, OASL, FAS, TIMP3, SLC31A2, GGH, AQP1, AURKA, DRC9, SCARB2, HSD11B1, CITED2, ENPP1, F2RL1, YKT6, RFTN1, PTGS2, EDNRB, ARHGAP29, DHCR24, CCN2, CST6, HDAC9,
TSPAN7, FABP4, HOXD1, DSG1, TIMP1, PTTG1IP, TYRP1, SMPDL3A, ACTA2, BAX, CAAP1, DAAM1, SELENOP, RDX, ZG16, PDP1, CAV1, B3GNT2, HIGD1A, LAGE3, PODXL, NFKB2, SUN1, RNFT1, CLCA1,
CASP10, CP, PLK1, SCD, GABARAPL2, DSP, SERINC1, GATM, MERTK, IDI1, PIGP, CXCL9, SURF1, EGLN3, CD14, DNAJB2, GSN, FDPS, FASN, DNASE1L3, IFIT1, RAB32, CPVL, IDH2, SCYL2,
LAPTM4B, PLA2G4A, COMP, KHDRBS3, KRT10, ARG1, RGL1, NCK1, CXCL14, RPS27L, RIDA, REC8, EPB41L4B, SLPI, SGK1, CCL8, PXMP2, HMMR, GSTM3, CXCL10, ENPP4, CDKN1A, RBKS, SOSTDC1, ATP6V1H,
PAICS, PCK1, G0S2, TGFBR2, PTP4A1, KRT2, TCTA, TPD52, PSMD10, SWAP70, ZNF706, DNAAF1, TMEM47, CFH, SCNN1A, UBE2C, NDUFB6, PDCD4, CPB1, CD59, EXOC5, SQLE, NAT1, CYBRD1, GNAS,
MCCC1, IDO1, FPR3, CDSN, PSTPIP2, CLEC3B, SESN1, SCGN, MPC2, YIPF5, CLIC4, UBAP2, PSMD2, ABHD6, CTSV, TUBB2A, IER5, KLHL24

Gene set: CMAP-PRISM-1B-PARENT
